# BE-28-WW67_10uM

Organism: Homo sapiens
Source: Harmonizome dataset NIBR DRUG-seq U2OS MoA Box Gene Expression Profiles
Set type: drug perturbation
Association: gene-drug perturbation associations by differential expression of gene following drug perturbation
Measurement: gene expression by RNA-seq

Dose=10uM, Pyroxamide, Histone Deacetylase (HDAC) Inhibitors targeting HDAC9, HDAC5, HDAC7, HDAC8, HDAC11, HDAC10 (Novartis, 4996)

Increased expression (264):
CYP4F2, MT2A, MT1E, TMPRSS9, CLU, IRGM, TIMP1, DHRS2, RPL28, CYP4F3, ELOB, KCNJ10, MT1X, RPS5, UBB, RPL18, SLC25A21, HBA2, ISG15, GAST, STMN4, JPT1, OAZ1, PRDX1, GSTP1,
POLR2L, ATP6V0B, RPL8, RPS18, FAM89B, GPX4, CCN2, NDUFB10, CRYM, MYL12B, ATP1B2, AVPI1, RPL38, CSRP1, ZNHIT1, RPL36, COX6A1, LOC112694756, DNAI1, PRPH2, ATP5MC3, SLC18A3, CSF3, C11orf86, RPS10,
CALY, FTCD, BLVRB, ATOX1, UBL5, MSRB1, SNRPD2, TUBB4B, HSPA1A, PIKFYVE, CDC20, SYP, EEF1D, SF3B5, MRPL41, TMEM205, SYT5, AREG, CCND3, TTC9B, TCN2, CIAO2B, DNAH3, CARD19, MICA,
CD300A, LMNA, UBA52, ZNRD2, C11orf24, GSN, CHST8, TUBA1A, KCNQ2, UPP1, EGR4, NAA38, MGST3, EGFL7, RPS28, FAU, HRH3, LGALS1, SYNGR2, SREBF1, CCDC85B, MAP2K3, HES7, POLR2F, CARHSP1,
COTL1, BCL2L12, FXYD1, CITED2, GOLGA7B, SCRT1, NOSIP, RNASEK, HPCAL1, PTMS, ETHE1, GRB2, EIF3C, CPLX2, RPL27, GRN, HTR3A, VKORC1, PSMB4, GNB1L, MAFK, SDC4, ASMTL, PPARGC1A, PCSK1N,
RNF181, SLC25A39, APLP2, PCNX4, PRKCG, EMD, STC1, PLCD1, COX6B1, PITPNM1, THEM6, MRPL13, TNFSF9, IL18, DYNLL2, TXNIP, C1QL1, SHC1, FXYD7, HLA-DMB, GNAI2, MAPT, RPS7, SFTPA2, RPS21,
RPLP2, A1BG, VAT1, RHOF, RHOC, AAMDC, CPA4, RPL23, RPL18A, CDK2AP2, YIF1A, EHBP1L1, RPS15, TXNL4A, IFI30, GNB2, BEX2, KRT17, METRN, MLF2, POLR2J, GM2A, ANTKMT, COL26A1, UBE2QL1,
RPL37, LRWD1, DCXR, CIB1, RPL19, TUFM, VGF, CRISPLD2, CPLX1, GAPDH, NDUFA2, CHGA, PPP1R3C, TUSC2, C1orf226, PSME2, ACAA1, PSMB3, SNX8, TMEM9, DNAJB1, GDF11, IER3, RPL41, UBXN1,
EIF4EBP1, NR4A1, SNCB, PLK3, LYPD5, CDC37, IFT22, HBA1, PGF, BCAS4, RNASE7, SPAG8, TRAPPC1, SLC35H1, CDR2L, FSCN1, CYTH4, MATN4, SIRT2, MRPL57, BOLA2B, COX5B, KLF15, NANS, USB1,
C19orf53, FKBP7, ATP5F1D, PGK1, RPL35, KLHL20, PLEKHH2, PNPLA2, UQCRH, ACOT7, RPL32, RPS2, ARRDC4, TMED2, ITIH5, RAET1G, RPL26, GDE1, MAP1LC3B2, FLVCR2, SYN1, RDH12, KLRC2, EGFR, POLR2H,
CREB3L4, ABCA7, CAMKV, CD70, NDUFA11, AFMID, FRS3, ATF3, IRAK2, IFI6, CD55, BICDL1, SIRT4, SSR4

Decreased expression (327):
SERPINH1, CLPTM1L, TRIP6, NNMT, TYMS, KRT75, TUBB, HRNR, TUBA1B, TPM1, S100A2, HSPB1, LSM7, GNAS, HDGF, AP1M2, LOXL4, PCLO, DTYMK, RAB34, IRAK1, GPC1, AMIGO2, GSDMD, SYNPO,
MFAP2, TMSB4X, KRT81, CDK4, C12orf57, UQCC2, MDK, YDJC, PCBD1, NUPR1, EDN2, ARPC1B, CMTM3, PHF19, SCARA3, FHL2, UBE2C, CCDC102A, QPRT, KCNN4, PPP1R14B, KEAP1, TRPM2, RAN, MAGED4B,
AXL, EEF1A2, STMN1, RHOBTB3, UBTF, SIRPA, KRT80, CKAP4, BIRC5, ANXA8L1, CTSC, PDLIM1, EMP3, MARCKSL1, MBOAT7, PSMB5, ADI1, CSDE1, SORBS3, CENPM, SMARCB1, REXO2, RPS27L, COL1A1, FUCA2,
MTHFD1L, COMT, PHPT1, TLE5, KCTD15, TGFB1I1, CHD3, VPS35L, TXNRD2, UNC13D, MCM7, PHLDA3, KCNJ3, COMMD7, PDLIM2, EIF4G2, PLEKHJ1, C19orf33, FOXS1, HAPLN1, TNNT2, MMP24, COMMD4, HNRNPAB, CAPNS1,
DNAJC5, NME4, CHCHD5, NCSTN, FST, ARID1A, TNRC18, DMKN, RAB15, PPP2R1A, MTHFD2, LOXL1, MARVELD1, MAGED1, MRPS7, GPATCH4, MOV10, HNRNPC, NUCKS1, KPNB1, MICALL1, CASP4, FSTL1, KLK6, TIMCC,
BAX, APEX1, SRMS, FLII, HMGB2, HIGD2A, BID, ATF4, COL16A1, SUN3, SPATS2L, C22orf39, PXMP2, FRMD5, COMMD1, C1orf198, HDLBP, ENO1, CKS1B, PMF1-BGLAP, MISP, ZXDB, FOXM1, CAPN2, MGAT5B,
TCF25, LYPD1, TTF2, PARVA, NDUFAF8, SRSF5, GTSE1, MZT2A, TMED1, GPX1, RBM3, CCND1, FIS1, ANXA2, TNNT1, NUDT8, MSANTD3, NEK6, ALDH16A1, HCFC1, MYBL2, RBP1, COPZ2, ITPA, EDIL3,
PMEPA1, APOBEC3B, TAGLN, ANP32B, CD151, PARVB, DDX54, TRIOBP, MCM3, HNRNPA2B1, TAPBP, NDUFB2, HNRNPD, LTBR, ACKR3, TAX1BP3, USP5, TIMM13, RNASEH1, PLP2, SP100, ERAL1, MEPCE, NFKBIA, FAM171A1,
CCDC50, MYBBP1A, EPS8L2, CENPF, ATN1, PTPRA, ACTN1, PHF5A, TNIP2, SHISA5, SRSF7, HCFC1R1, RPS23, CXCL14, TXNDC5, SUMO2, CPNE2, ALDH3B1, FEN1, MCM5, PFN1, C1orf216, JDP2, HNRNPA3, PCLAF,
ERH, MMP14, EI24, PLPP4, LAMA5, TGM1, TMEM222, MINDY4, FASTK, IGFBP5, LRFN4, HNRNPUL1, LRRN1, CAMK1, ARHGEF40, SMG9, COL4A2, NAE1, KRT18, SHMT2, POLR2C, GTF3C6, DNLZ, CAV1, XRCC6,
SPRYD4, ITGB5, CNDP2, MYL2, CCNI, CNN3, SEMA4C, SOX12, TGFBI, SLC12A7, INPPL1, SARS2, NCKAP1, SPTB, MANBAL, NUAK1, RNF220, WDFY3, NFYC, CHRAC1, NPM1, MAP3K7CL, BCAT1, PIGC, JADE2,
SPG21, CTPS1, SDC1, PAGE2B, MAGEC1, KBTBD4, LRRC41, NSD2, PEF1, FAM111A, TUBA1C, CTSZ, HDAC7, NDUFA9, HOXC11, LMAN2, PLAC8, DNAJC8, TMEM268, TP53I3, SRSF2, P3H3, INTS14, USP22, DHRS4,
SRI, MANEAL, SMAGP, GAS6, TRIM16, FJX1, SMC1A, ILF3, SNRPA, CCDC80, NDST1, RNASE3, CCDC22, RBM14-RBM4, MAF1, PSMC3, USF2, SCO2, CCDC9B, DYSF, SCRN1, TUBB6, ADGRG1, SSRP1, ZMIZ1,
NADK, CENPN

Link: https://pubchem.ncbi.nlm.nih.gov/compound/4996
